# Tofacitinib (citrate)_BT-474

Organism: Homo sapiens
Source: Harmonizome dataset Tahoe Therapeutics Tahoe 100M Perturbation Atlas
Set type: drug perturbation
Association: gene-drug perturbation associations by differential expression of gene following drug perturbation
Measurement: gene expression by RNA-seq

Tofacitinib (citrate) perturbation in BT-474 cell line (Tahoe Therapeutics)

Increased expression (100):
- FTH1 (ferritin heavy chain 1)
- ERBB2 (erb-b2 receptor tyrosine kinase 2)
- VMP1 (vacuole membrane protein 1)
- PABPC1 (poly(A) binding protein cytoplasmic 1)
- HSP90AA1 (heat shock protein 90 alpha family class A member 1)
- SET (SET nuclear proto-oncogene)
- NTN4 (netrin 4)
- SRCIN1 (SRC kinase signaling inhibitor 1)
- ST3GAL1 (ST3 beta-galactoside alpha-2,3-sialyltransferase 1)
- VAV3 (vav guanine nucleotide exchange factor 3)
- ALCAM (activated leukocyte cell adhesion molecule)
- ELOVL5 (ELOVL fatty acid elongase 5)
- DUSP16 (dual specificity phosphatase 16)
- MLPH (melanophilin)
- RNF19A (ring finger protein 19A, RBR E3 ubiquitin protein ligase)
- SRRM2 (serine/arginine repetitive matrix 2)
- TRPS1 (transcriptional repressor GATA binding 1)
- TPM3 (tropomyosin 3)
- PDLIM5 (PDZ and LIM domain 5)
- ITGB1 (integrin subunit beta 1)
- MED13L (mediator complex subunit 13L)
- ANKRD36C (ankyrin repeat domain 36C)
- TMC5 (transmembrane channel like 5)
- STAT3 (signal transducer and activator of transcription 3)
- ENAH (ENAH actin regulator)
- ACSL3 (acyl-CoA synthetase long chain family member 3)
- ABCC3 (ATP binding cassette subfamily C member 3)
- SEMA3C (semaphorin 3C)
- EIF4G2 (eukaryotic translation initiation factor 4 gamma 2)
- EFNA1 (ephrin A1)
- ELF3 (E74 like ETS transcription factor 3)
- MDM2 (MDM2 proto-oncogene)
- SLC7A2 (solute carrier family 7 member 2)
- PTMA (prothymosin alpha)
- CCNL1 (cyclin L1)
- EEF2 (eukaryotic translation elongation factor 2)
- HIF1A (hypoxia inducible factor 1 subunit alpha)
- NUCKS1 (nuclear casein kinase and cyclin dependent kinase substrate 1)
- VEGFA (vascular endothelial growth factor A)
- KIF5B (kinesin family member 5B)
- INSR (insulin receptor)
- SRSF5 (serine and arginine rich splicing factor 5)
- MATR3 (matrin 3)
- HNRNPA1 (heterogeneous nuclear ribonucleoprotein A1)
- FAT1 (FAT atypical cadherin 1)
- PMEPA1 (prostate transmembrane protein, androgen induced 1)
- ABHD17C (abhydrolase domain containing 17C, depalmitoylase)
- SERINC3 (serine incorporator 3)
- ARL6IP1 (ARL6 interacting reticulophagy regulator 1)
- PBX1 (PBX homeobox 1)
- PGR (progesterone receptor)
- SGMS1 (sphingomyelin synthase 1)
- AREG (amphiregulin)
- AHR (aryl hydrocarbon receptor)
- B2M (beta-2-microglobulin)
- ORMDL3 (ORMDL sphingolipid biosynthesis regulator 3)
- AUTS2 (activator of transcription and developmental regulator AUTS2)
- ITGA2 (integrin subunit alpha 2)
- NRCAM (neuronal cell adhesion molecule)
- CD55 (CD55 molecule (Cromer blood group))
- LIMCH1 (LIM and calponin homology domains 1)
- NFIA (nuclear factor I A)
- MYL6 (myosin light chain 6)
- FNDC3A (fibronectin type III domain containing 3A)
- JUN (Jun proto-oncogene, AP-1 transcription factor subunit)
- EPAS1 (endothelial PAS domain protein 1)
- GREB1 (growth regulating estrogen receptor binding 1)
- PNN (pinin, desmosome associated protein)
- DOCK5 (dedicator of cytokinesis 5)
- KLF6 (KLF transcription factor 6)
- RPL26 (ribosomal protein L26)
- NRP1 (neuropilin 1)
- PLK2 (polo like kinase 2)
- VIM (vimentin)
- TMED2 (transmembrane p24 trafficking protein 2)
- AGFG1 (ArfGAP with FG repeats 1)
- TC2N (tandem C2 domains, nuclear)
- SEPTIN9 (septin 9)
- ANXA5 (annexin A5)
- MACC1 (MET transcriptional regulator MACC1)
- ADGRG6 (adhesion G protein-coupled receptor G6)
- BCAR3 (BCAR3 adaptor protein, NSP family member)
- PLPP3 (phospholipid phosphatase 3)
- PAWR (pro-apoptotic WT1 regulator)
- TES (testin LIM domain protein)
- PPP1R15A (protein phosphatase 1 regulatory subunit 15A)
- SLC12A2 (solute carrier family 12 member 2)
- RAB30 (RAB30, member RAS oncogene family)
- SMYD3 (SET and MYND domain containing 3)
- CALM2 (calmodulin 2)
- NFKB1 (nuclear factor kappa B subunit 1)
- BCAS3 (BCAS3 microtubule associated cell migration factor)
- CLIP1 (CAP-Gly domain containing linker protein 1)
- BASP1 (brain abundant membrane attached signal protein 1)
- TNFRSF21 (TNF receptor superfamily member 21)
- ADAM9 (ADAM metallopeptidase domain 9)
- LUC7L2 (LUC7 like 2, pre-mRNA splicing factor)
- KMT2E (lysine methyltransferase 2E (inactive))
- TEAD1 (TEA domain transcription factor 1)
- PRKD1 (protein kinase D1)

Decreased expression (100):
- RPL23 (ribosomal protein L23)
- ZMYND8 (zinc finger MYND-type containing 8)
- NCOA3 (nuclear receptor coactivator 3)
- RPL19 (ribosomal protein L19)
- CATSPERB (catsper channel auxiliary subunit beta)
- CLTC (clathrin heavy chain)
- NDRG1 (N-myc downstream regulated 1)
- INTS6 (integrator complex subunit 6)
- TMEM123 (transmembrane protein 123)
- FBXL20 (F-box and leucine rich repeat protein 20)
- ACACA (acetyl-CoA carboxylase alpha)
- CDK12 (cyclin dependent kinase 12)
- PPP6R3 (protein phosphatase 6 regulatory subunit 3)
- GRB10 (growth factor receptor bound protein 10)
- ACSS2 (acyl-CoA synthetase short chain family member 2)
- LASP1 (LIM and SH3 protein 1)
- HSPA5 (heat shock protein family A (Hsp70) member 5)
- SCD (stearoyl-CoA desaturase)
- GMDS (GDP-mannose 4,6-dehydratase)
- UQCC1 (ubiquinol-cytochrome c reductase complex assembly factor 1)
- HNRNPC (heterogeneous nuclear ribonucleoprotein C)
- PARP14 (poly(ADP-ribose) polymerase family member 14)
- DTNA (dystrobrevin alpha)
- ZSWIM6 (zinc finger SWIM-type containing 6)
- RAB22A (RAB22A, member RAS oncogene family)
- DENND1A (DENN domain containing 1A)
- HNRNPA2B1 (heterogeneous nuclear ribonucleoprotein A2/B1)
- CEP250 (centrosomal protein 250)
- SBF2 (SET binding factor 2)
- PRRC2B (proline rich coiled-coil 2B)
- AGAP1 (ArfGAP with GTPase domain, ankyrin repeat and PH domain 1)
- ACTG1 (actin gamma 1)
- STAU1 (staufen double-stranded RNA binding protein 1)
- MCL1 (MCL1 apoptosis regulator, BCL2 family member)
- MMP24OS (MMP24 opposite strand)
- NABP1 (nucleic acid binding protein 1)
- PLSCR2 (phospholipid scramblase 2)
- ANKRD12 (ankyrin repeat domain 12)
- APPBP2 (amyloid beta precursor protein binding protein 2)
- DNAH14 (dynein axonemal heavy chain 14)
- MIPOL1 (mirror-image polydactyly 1)
- ITPR1 (inositol 1,4,5-trisphosphate receptor type 1)
- GBE1 (1,4-alpha-glucan branching enzyme 1)
- RERE (arginine-glutamic acid dipeptide repeats)
- STAT1 (signal transducer and activator of transcription 1)
- SP100 (SP100 nuclear body protein)
- ITGA3 (integrin subunit alpha 3)
- SPTAN1 (spectrin alpha, non-erythrocytic 1)
- RAB7A (RAB7A, member RAS oncogene family)
- RCOR1 (REST corepressor 1)
- PARD3 (par-3 family cell polarity regulator)
- HDLBP (high density lipoprotein binding protein)
- VCP (valosin containing protein)
- KIAA1217 (KIAA1217)
- RTN3 (reticulon 3)
- LUC7L3 (LUC7 like 3 pre-mRNA splicing factor)
- KRT8 (keratin 8)
- LPP (LIM domain containing preferred translocation partner in lipoma)
- PITPNC1 (phosphatidylinositol transfer protein cytoplasmic 1)
- ZBTB20 (zinc finger and BTB domain containing 20)
- FOXO3 (forkhead box O3)
- SCFD1 (sec1 family domain containing 1)
- ZNF292 (zinc finger protein 292)
- ZNF207 (zinc finger protein 207)
- SNX14 (sorting nexin 14)
- ASCC3 (activating signal cointegrator 1 complex subunit 3)
- EGLN3 (egl-9 family hypoxia inducible factor 3)
- RBM47 (RNA binding motif protein 47)
- MAP3K13 (mitogen-activated protein kinase kinase kinase 13)
- BAZ1A (bromodomain adjacent to zinc finger domain 1A)
- SERPINA3 (serpin family A member 3)
- ACSF2 (acyl-CoA synthetase family member 2)
- UBAP2 (ubiquitin associated protein 2)
- SMG1 (SMG1 nonsense mediated mRNA decay associated PI3K related kinase)
- TOB1 (transducer of ERBB2, 1)
- FASN (fatty acid synthase)
- AFF1 (ALF transcription elongation factor 1)
- USO1 (USO1 vesicle transport factor)
- TAS2R14 (taste 2 receptor member 14)
- GRB7 (growth factor receptor bound protein 7)
- LARGE1 (LARGE xylosyl- and glucuronyltransferase 1)
- ADIPOR2 (adiponectin receptor 2)
- MCU (mitochondrial calcium uniporter)
- SHANK2 (SH3 and multiple ankyrin repeat domains 2)
- CTNNA1 (catenin alpha 1)
- ARID4B (AT-rich interaction domain 4B)
- PTPRN2 (protein tyrosine phosphatase receptor type N2)
- UNC13B (unc-13 homolog B)
- AEBP2 (AE binding protein 2)
- STIP1 (stress induced phosphoprotein 1)
- EGR1 (early growth response 1)
- ZNF217 (zinc finger protein 217)
- WASF2 (WASP family member 2)
- ZNFX1 (zinc finger NFX1-type containing 1)
- TCN1 (transcobalamin 1)
- PRELID2 (PRELI domain containing 2)
- PLEKHG4B (pleckstrin homology and RhoGEF domain containing G4B)
- ACTN4 (actinin alpha 4)
- EZH2 (enhancer of zeste 2 polycomb repressive complex 2 subunit)
- SHROOM3 (shroom family member 3)
